CRCGN017_MCF10A.WT.HP_24H:P14
Homo sapiens, Harmonizome dataset Carcinogenome Chemical Perturbation Carcinogenicity Signatures

cyclophosphamide 33.78 um perturbation at 24 h in MCF10A.WT.HP (Carcinogenome)

Set type: small molecule perturbation
Association: gene-small molecule perturbation associations by differential expression of gene following small molecule perturbation
Measurement: gene expression by L1000 assay

Increased expression (70):
VAV3, RNF167, TXNL4B, NVL, CERK, LSR, TPD52L2, BPHL, DEGS1, AHNAK2, LORICRIN, CCDC85B, VASH2, KRT2, RPP38, ZFP36, SOSTDC1, GAS2, MYLIP, AOPEP, SMPDL3A, ZNF250, RHEX, ASPA, FLG,
SLC47A1, TACC2, ZNF248, MTTP, GRINA, RAB8B, CEBPD, ASTE1, SPOCK2, KRT1, EIF2D, PDHB, TMEM80, TNKS2, PLAG1, EFNA1, THEMIS2, RCOR3, RETREG1, ZSCAN26, SCNN1B, BAG1, MUC1, CCDC51, EMX2,
SEMA3B, PLEKHA1, LNX1, BCL6, MTMR11, JUP, SLC4A1AP, DNAJC7, MRPL15, TRNAU1AP, TNS2, CLPTM1, PHACTR4, BAALC, CTSA, RDH5, EHD3, COQ9, MREG, CEACAM5

Decreased expression (44):
KIF14, CANT1, THAP11, CHIC2, TM9SF2, ASPM, PRSS58, ABCC5, PRSS2, KIF18A, MIS18BP1, SETD1B, RPS5, MACROH2A2, NUS1, SPPL2A, NPY, PSAT1, TMOD3, PPP2R3C, AKT1, STIL, CEP170, SNX10, RIOX1,
UAP1, NTM, CTSZ, TTK, SUCO, EDEM3, BNIP3, CDC73, EZH2, MTHFD2, FBXO7, CDC45, RPRD1A, RNPS1, ANKRD10, KIF23, CYTH3, HOMER1, SSH1
